Organism: Homo sapiens
Source: Enrichr library LINCS L1000 Chem Pert
Set type: genes differentially expressed after treatment with a drug or compound
Resource: https://clue.io/

Up-regulated or higher (49):
FAT1, ADGRE5, RAB11B, EHD1, ALDH3A2, GOLGB1, ESR1, ZSCAN5A, DLEC1, GM2A, PDIA5, ARHGEF18, SLC27A3, ZNF329, DNAH17, APOE, CDC45, ADCK2, BCAT1, CALU, ZSCAN18, AMDHD2, GP9, CDK13, CLBA1,
EPHX2, GNA15, EPHB2, UBE3C, ARID1A, INPP4A, IL1R1, NRCAM, CLEC11A, ZNF862, APLNR, CASP10, DOCK6, NPM1, ZSWIM1, ZSCAN2, EDEM1, PRB1, ABCA5, EAF2, DHRS2, CMAS, ITGB4, AOX1

Down-regulated or lower (30):
- CDK10 (cyclin dependent kinase 10)
- ASMTL (acetylserotonin O-methyltransferase like)
- ADAM10 (ADAM metallopeptidase domain 10)
- ABCE1 (ATP binding cassette subfamily E member 1)
- NCR3 (natural cytotoxicity triggering receptor 3)
- LRPAP1 (LDL receptor related protein associated protein 1)
- ARHGEF2 (Rho/Rac guanine nucleotide exchange factor 2)
- MAPKBP1 (mitogen-activated protein kinase binding protein 1)
- CYB5R1 (cytochrome b5 reductase 1)
- FTSJ1 (FtsJ RNA 2'-O-methyltransferase 1)
- CD40 (CD40 molecule)
- RC3H2 (ring finger and CCCH-type domains 2)
- IL13RA1 (interleukin 13 receptor subunit alpha 1)
- DNMT3A (DNA methyltransferase 3 alpha)
- REX1BD (required for excision 1-B domain containing)
- CEP104 (centrosomal protein 104)
- ILK (integrin linked kinase)
- ASCC3 (activating signal cointegrator 1 complex subunit 3)
- ECEL1 (endothelin converting enzyme like 1)
- ACTL7A (actin like 7A)
- MTMR7 (myotubularin related protein 7)
- PSEN1 (presenilin 1)
- MAP2K2 (mitogen-activated protein kinase kinase 2)
- APOA1 (apolipoprotein A1)
- UBR7 (ubiquitin protein ligase E3 component n-recognin 7)
- ERG28 (ergosterol biosynthesis 28 homolog)
- NBR1 (NBR1 autophagy cargo receptor)
- LDB3 (LIM domain binding 3)
- BGN (biglycan)
- ANGPT2 (angiopoietin 2)

Gene set: CPC015 A549 24H-anagrelide hydrochloride-10.0
